Gene list: CREB3L4
Species: Homo sapiens
Database: Harmonizome dataset CM4AI KOLF21J CRISPRi Gene Perturbation Atlas
Description: cAMP responsive element binding protein 3-like 4. This gene encodes a CREB (cAMP responsive element binding) protein with a transmembrane domain which localizes it to the ER membrane. The encoded protein is a transcriptional activator which contains a dimerization domain, and this protein may function in a number of processing pathways including protein processing. Multiple transcript variants encoding different isoforms have been found for this gene. [provided by RefSeq, Dec 2011] (NCBI Entrez Gene Database, 148327)
Set type: gene perturbation
Association: gene-gene perturbation associations by differential expression of gene A following perturbation of gene B
Measurement: gene expression by RNA-seq

Increased expression (224):
CACNA1S, WDR87, SDR9C7, PRR23C, PPBP, PRELP, EPS8L3, NCF4, IL5RA, IQCJ, UMOD, FGF23, CD5, MSX2, PCDHB13, NKX2-2, OR2A1, ELAVL4, PLCXD3, FAM3D, SLC22A11, P2RY8, CD6, OR10A6, WT1,
LMO1, ADAMTSL5, ADAMTSL2, LRRC10B, KHDC3L, NUDT18, S100A1, TREML1, MMP28, LGALS4, TSHZ1, SUSD2, SLC39A4, FFAR4, SLC15A5, OLIG2, SSMEM1, MANSC4, NFAM1, SLC30A2, GABRA1, ADAD1, MYOM3, GALR2, ZC3H11C,
LORICRIN, PLAAT4, SMIM36, H2BC1, PSPN, GIPC3, OR10H1, LTB4R2, CLDN16, TRPC7, CCDC198, RTL9, ERLN, C3orf85, LITAFD, PPIAP39, KIF1C-AS1, IRF2-DT, NHERF4, OOSP4A, MINDY4B, GSTT4, FMOD, GIPR, IFIT1B,
SAA1, PGLYRP1, GJD2, PIWIL3, FAM186B, SEMA3G, RUNX3, LOC124900192, PGC, TLR6, CYP2S1, ARMC12, CYLC1, XKR3, GRAP, MYL10, ZNF441, MLANA, CSF3, HNF1B, LRRC72, TAS1R3, NHLRC1, HMX1, LCN8,
CIDEC, HOPX, IL12A, CALML6, ZCCHC12, OR13A1, CATIP, FBXO40, NUTM2D, GABRD, DAND5, UTS2R, GCM1, GCM2, EGR3, CHAD, TTC9B, CMTM2, KRT222, UBQLNL, TIGD3, OR56A3, ZNF703, KLF2, GOLGA6C,
C16orf78, ITGBL1, PAGE4, EBF3, PMP2, APOC3, HUS1B, PSKH2, MAB21L3, PRH2, SNTN, ITIH2, MMRN1, C16orf54, GCNT3, NEUROD1, ICAM4, AOC1, MB, PLA2G5, TMEM184A, SPG21, RTP1, TDO2, ITGA8,
ALDH8A1, SIDT1, CCDC87, PRSS21, HRG, GPR171, IL37, CIB3, C4BPA, CCNO, NYX, KCNA2, TGM1, POU4F3, GRAPL, MMP10, ANGPTL3, BRAF, TAS2R43, CLEC18A, OPALIN, JPH4, TMX4, FGFR1OP2, KTN1,
UBALD2, SETX, PPM1D, ZNF564, DDX1, NPHP4, JAZF1, SOX8, ZNF221, C19orf67, PYGM, ANXA4, CHST1, ADCY2, SPINT2, PDE5A, CNTF, CDC40, DPH7, MAP1LC3B, REX1BD, FAABTP, CGNL1, FN3KRP, BCAS4,
KIAA0930, TCTN3, MFAP1, RAD23B, CERS5, DIP2C, PRKAG2, PNP, EEF1AKMT4, MYLIP, CENPX, PSTK, GHR, SF3A2, NCLN, NSA2, PRKD1, GRIA3, MRPS15, C1orf74, CACNA1B, DHRS11, ACOT2, AMFR

Decreased expression (110):
TBX22 PNPLA7 GNAQ KCND3 LILRB3 APCDD1 RASD1 LOXL4 POPDC2 ASB2 MMP19 OR2H2 ARHGEF9 VCX3B PIWIL1 PEX6 EIF2B2 MEI4 AMBP CELF6 BTC SERPINE1 GHRHR C1QTNF1 PHKG1
KCNRG F7 GSG1L ARHGAP20 TTC22 CRACDL CRYZL2P-SEC16B TBXA2R PDK2 CD53 ABCB5 MESP2 OAZ3 CALR3 RNF227 NACA NMBR SDS TMEM168 CD247 KRR1 TMED3 TPH1 POMP C1QTNF6
XPA BANK1 EIPR1 CEND1 S1PR5 EXO5 KLF7 OXSR1 CASP3 NAALADL2 UQCC5 HSP90AB1 MGAT5B VPS4A SWAP70 B9D1 NDUFAF4 SNRPF FAM229B ZNF580 PHRF1 ERO1B MYBL2 CREB3L4 MAP4K1
PMM1 ZNF14 SIRT2 COL4A4 S100A11 CDKN1B SF3A1 ZNF410 FRAT2 EPHX4 PLS3 ATP8B4 GNRH1 XKRX CNGA4 LGALS1 PCBP4 HCN3 COMMD8 VAPB TAOK1 SLC25A48 TMF1 COPS3 ALG14
PTPRU PRSS12 NECTIN1 SRGAP2 GOLGB1 EPOR ADISSP TTC7A CORO1A SELENOK
